Organism: Homo sapiens
Source: Harmonizome dataset Tahoe Therapeutics Tahoe 100M Perturbation Atlas
Set type: drug perturbation
Association: gene-drug perturbation associations by differential expression of gene following drug perturbation
Measurement: gene expression by RNA-seq

Increased expression (100):
HILPDA PABPC1 ERO1A SLC2A3 POLR2A ANLN RPL26 NUP58 MYH9 ANKRD11 GFPT1 IGFBP3 ANXA1 RPL7A FAM13A GOLGA4 ARF4 CANX NDRG1 DERA EEF1G INSIG1 TAF1D UBAC2 SF3B1
DTNA SFXN1 PYGL HMGB2 PPFIA1 FNIP1 RAB6A ADM HNRNPH1 TTC1 MKI67 ZNF670 XPO1 PDGFA RPL36 ELP2 PFN1 IGF2 TFRC UBE2O IARS1 RPL37A EIF2S2 RPL23 WDR45B
SEPTIN2 GOLGA2 RPL35A COLEC11 ANXA5 KLF6 HSP90B1 SGO2 UBE3A RPL13A ACIN1 SEC61B CCNB2 RPL6 PHF20 CEP250 FN1 TM9SF2 PRPF39 TBC1D15 CEP192 NAMPT BRD8 HM13 HSPA5
SQSTM1 PPM1G ZBTB10 GAPDH TPM3 ARRDC3 RPS3 CIRSR KIF20B SETD5 IFRD1 PUM2 HNRNPA1 MUSK VPS13A RPS23 RBM33 PRPF40A ANKRD37 RFLNA PPIL4 HJURP SNX3 SMAD5 CD9

Decreased expression (100):
HMGA2, ZBTB20, ZC3HAV1, AHNAK, IMMP2L, ZSWIM6, DST, OSMR, INTS6, PKM, SMYD3, CD44, FNDC3B, VCL, ATM, AGAP1, FMNL2, PHLDB2, MBD5, TRIO, PLOD2, NT5E, KCNMA1, PRSS23, SMURF2,
NLK, SVIL, CRIM1, THSD4, HNRNPC, PRH1, TBC1D8, MACF1, DPYD, TMSB10, RSF1, HSP90AA1, PALM2AKAP2, RBM25, EFNA5, PRR16, PRKDC, FER, RASAL2, PRKCA, WWTR1, NAV3, RAB10, BICD1, BPTF,
SH3KBP1, BRIP1, TBC1D5, ATG10, PNRC1, TCF12, RIGI, AKT3, GNAS, ZC3H12B, SENP6, DYNC2H1, EIF4G3, ANKRD28, SRGAP1, BBX, ARB2A, DCBLD2, ITPRID2, PRELID2, FBXL7, MAP4K4, PARP14, MDGA2, GLCCI1,
ERBIN, ATXN1, GLS2, SEMA3C, RABGAP1L, ARHGEF28, YWHAZ, SLC38A2, PMEPA1, SCAPER, AEBP2, AKAP12, SLC36A4, ETS1, TAOK3, TOP1, ACER3, UBE2E2, BAZ2B, PCCA, SEMA3A, TANC2, VMP1, MAP3K5, NF1

Set: Almonertinib (mesylate)_SW 1271
Almonertinib (mesylate) perturbation in SW 1271 cell line (Tahoe Therapeutics)
